Silenced gene: TDRKH
Species: Homo sapiens
Database: CM4AI KOLF21J CRISPRi Gene Perturbation Atlas, Harmonizome

Up-regulated genes (234):
WNT3A, PCDHGA3, TTPA, NCBP1, SPTY2D1, ASCL1, SPATC1, GPD1, TBC1D2, MS4A4A, CD226, HSPB7, UPB1, C1QL3, PPA1, GOLGA8J, PAPPA2, F13A1, TBX20, PAX4, IL1R2, PRR15L, PCDHAC1, TOPAZ1, EIF4G1,
C2CD4B, CRPPA, IRF4, CPA5, SRSF3, CNTNAP4, ABCF1, CFAP184, FILIP1, SSC5D, RHBDL3, SLC6A2, NDRG2, BPIFC, CLDN34, NEDD1, ADGRA1, LSM1, CIROZ, MT1HL1, MRC1, CHRNA1, SLC22A14, ERFE, CIB4,
TPR, GPR146, PLVAP, GATA3, SERPIND1, CDHR5, TRPC7, TFIP11, PCDHGB2, LCNL1, BARX2, CELA1, OLFML1, LSM10, ASGR2, THEMIS, SELE, TAS2R43, CRYGN, TRIM23, DYNC2I1, TUBA3D, ADM5, LCA5, SLFN5,
UNC45B, ALLC, SGPP2, CAMK2B, PSMA8, CXCR5, MSRB1, TRPA1, SP6, B4GALNT1, SYNGR4, ANKRD2, KCNT1, GAD2, PTPN7, GOLGA6L4, LOC124902436, DNAI7, SMAD7, TSSK4, LVRN, MBD4, CALHM5, GCC2, GREM2,
MSMP, PPAT, CPA2, IL12A, PRPSAP2, FAM187B, ARL14EPL, MLN, H3-5, PAX3, CRYBA1, PSG11, ORM2, PON1, MROH5, SQOR, ECM1, RO60, PNMA8B, C1orf53, TEKTIP1, TIMM10B, TMIGD2, TPRX1, SPHKAP,
SLC15A5, ARHGEF38, SLC28A3, XPC, CASQ2, TBC1D26, LIN52, CPNE9, SLC9A7, UBXN10, SCNN1B, HPGDS, RASSF2, ABCA4, NCKAP1L, OR56A4, CYP2A6, NEU4, ASCL2, SLFN11, SLC5A7, CXCL16, C13orf46, TSEN15, MR1,
ARSF, ISL1, CALCA, CNGB3, FETUB, CHRNB3, TAS2R30, STOML3, LY6G6D, CLUL1, ASB17, LY96, TOE1, NECTIN2, PLIN1, PHACTR3, GAL3ST2, RFC4, OR5P3, AQP9, GJB1, SSTR1, CD3E, PAX2, CASS4,
P2RX2, NOTCH2NLB, ZNF492, PDF, TEK, DMD, VCF1, ACVRL1, RAB27B, KCNJ1, HUS1, CEMP1, NKX6-3, WFDC11, TMEM217, GZF1, CFB, GPR78, DDX43, ZNF665, TMEM31, MBD3L3, PLEKHS1, PDILT, OR2T8,
SPINK9, LEP, LPAR6, FERMT3, KCNN4, MYF6, PRDM7, WT1, UBE2D4, KCNK3, HLA-DQB2, NAT16, DUS1L, MROH9, DSC2, CITED1, GUCY2F, TAB3, YAP1, PGR, BTLA, ATXN1, MPV17L2, INKA2, CNTN6,
PPP1R2, TBC1D28, RANBP3L, PABPN1L, RHOBTB3, LAT2, MPO, DIRAS1, TMEM89
